Organism: Mus musculus
Source: Enrichr library Gene Perturbations from GEO
Set type: genes differentially expressed after knockdown, knockout, mutation or overexpression of the named gene
Resource: http://www.ncbi.nlm.nih.gov/geo/

Up-regulated or higher (241):
1700013D24Rik 1700030K09Rik 1700121N20Rik 1810013A23Rik 1810044D09Rik 2900097C17RIK 4933429H19Rik 9430022A06Rik Abhd14a Actb Actn1 AI195381 Ampd2 Ankrd24 Aplnr Armcx3 Atox1 Atp5me Atp6ap2 BC004004 Bcap31 Bcas2 Bex1 Bgn Bzw1
Cald1 Calm2 Cbx3 Ccm2 Ccn1 Cdc25b Cdca4 Cfl1 Cirbp Cks1b Cldn12 Col1a1 Col3a1 Col6a2 Col9a3 Copb2 Cox17 Cox5b Cs Cstb Cstpp1 D5Ertd579e Dazap1 Defa21 Dhtkd1
Dnase2a Dnlz Dock11 Eef1d Efhd2 Egr1 Egr2 Ehd1 Eif3i Eif4e2 Elob Elp2 Elp3 Emc1 Ephb3 Ergic1 Fam120a Fam32a Fam98b Far1 Fars2 Fkbp1a Fkbp7 Fpr3 Fscn1
Gdi2 Glt8d1 Gm15417 Gnai3 Gpbp1l1 Gpi1 Grn Grsf1 Gsdmc Gstp1 Gzmk H1f2 H2aj Hacd1 Hbb-b2 Hmgcs1 Hmgn1 Hnrnpab Hnrnpc Hspa8 Idi1 Ifit3 Igf2bp2 Igfbp4 Il13ra1
Ipo7 Irf2bp2 Ivns1abp Jund Kdelr1 Klhl13 Kmt2d Krtcap2 Lamtor1 Laptm4b Leprot LOC101056043 Lpp Lrwd1 Map1lc3a Marveld1 Mat2a Matn3 Mdh1 Mfge8 Mki67 Mknk2 Mmp23 Morf4l1b Morf4l2
Pfn2 Mrpl39 Mtpn Mtx1 Mxd4 Myh10 Myo5a Nap1l3 Ndfip1 Ndufa2 Ndufa5 Ndufab1 Ndufb7 Ndufc1 Ndufc2 Ndufs7 Ndufv2 Ndufv3 Ngdn Nnt Myc Npc2 Nsmce4a Oas1e Pabpn1
Paics Paip2 Pdcl Pde3b Pitpnb Plagl1 Plch1 Pmf1 Pnldc1 Poldip3 Pom121 Postn Pou4f1 Ppp2r1a Ppp2r3d Prkab1 Prkaca Ptgs2 Ptn Pttg1 Pttg1ip R3hdm2 Rab32 Rbx1 Reep5
Rnf187 Rnf7 Rpl14-ps1 Rpl27 Rpl31 Rpl31-ps12 Rpl35 Rpl37a Rps20 Rps21 Rps27a Rps29 Rpsa Scyl1 Sdhd Sec61a1 Serf2 Sertad1 Shisa5 Slc25a39 Slc30a4 Slc44a2 Slf2 Smarcd2 Snap47
Snora24 Snrpg Snx17 Speg Ssb Ssbp1 Stmn1 Sumo2 Susd5 Taf13 Tcn2 Tcp1 Terb2 Tfap4 Timm17b Tmem109 Tmod1 Tmsb10 Tmsb4x Tnfrsf13c Tnfsf13b Tnk2 Tomm6 Tomm7 Tpgs2
Tpm1 Trp53bp1 Tspan8 Ttc13 Tuba1b Ubc Ube2e3 Vapa Vdac1 Vkorc1 Vps25 Yif1a Yipf2 Zbtb18 Zfp622 Zzz3

Down-regulated or lower (359):
2210419D22Rik, 3830612M24, 9430083M05Rik, A2m, Acan, Actg1, Actr3, Adamts1, Adh5, Adipoq, Ahnak, Akr1a1, Aldh1a7, Aldoa, Alkbh1, Amfr, Anapc5, Anp32b, Anxa2, Anxa5, Arpc2, Asns, Atp5f1a, Atp5f1b, Atp5mc3,
Atp5mf, Atp5pb, Atp5pf, Bag1, BC048679, Bms1, Btf3, C1qbp, C1qtnf3, Calm1, Calu, Canx, Capn2, Ccdc47, Ccn2, Ccng1, Cct2, Cct6a, Cct7, Cct8, Cd109, Cd24a, Cdv3, Chchd2, Chordc1,
Chsy1, Ckap4, Clic4, Clk1, Cnbp, Cnmd, Cnn3, Cnot12, Col11a1, Col2a1, Col6a1, Col6a3, Col9a1, Colec12, Comp, Copg2, Coprs, Cops9, Coq10b, Cox14, Cox5a, Cox6a1, Cox6c, Coxfa4, Cpe,
Cr1l, Creb3, Csde1, Ctnnb1, Ctps1, Ctsz, Ctxn3, Cyb5r1, D130062J10Rik, D7Ertd143e, D9Mgi32, Ddx39b, Ddx5, Desi2, Dnajb11, Dnajc15, Dynll1, Eef1a1, Eef1b2, Eef1g, Eef2, Eef2k, Eif1ax, Eif3e, Eif3f,
Eif3h, Eif3m, Eif4g2, Eif5, Emp1, Eno1b, Etfa, Ewsr1, Fabp4, Fabp5, Fam234a, Fat1, Fgfrl1, Fkbp3, Fkbp9, Flnc, Fn1, Fnta, Fstl1, Fth1, Ftl1, Fus, Gapdh, Cycs, Gm8615,
Gng10, Gpatch4, Grb10, H2-Q6, H2az1, H3f3a, Hapln1, Hars1, Hdac2, Hmgb1, Hmox1, Hnrnpa0, Hnrnpa1, Hnrnpa3, Hnrnph1, Hnrnpk, Hp, Hprt1, Hsp90ab1, Hsp90b1, Hspa4, Hspa5, Hspa9, Hspe1, Hsph1,
Htra2, Ifrd1, Igf2, Irs1, Kpnb1, Lamp1, Laptm4a, Lcn2, Ldha, Ldlrad3, Lgals3, Llph, Lnpep, LOC215866, Loxl3, Lpl, Lsm14a, Malat1, Man2a2, Manf, Mcfd2, Mdh2, Mdm2, Mesd, Mgp,
Mib2, Mpc2, Mrfap1, Mrps33, Msi2, Mt1, Mthfd2l, Mtmr12, Naca, Ndufa1, Ndufb3, Ndufb9, Neat1, Nme2, Nop10, Notch2, Nptn, Nqo1, Nupr1, Nutf2, Ogt, Omd, Pa2g4, Pals2, Paxbp1,
Pcbp2, Pcolce2, Pebp1, Peg3, Pfn1, Pgd, Pgk1, Phf10, Pick1, Pkm, Plp2, Poglut2, Ppa1, Ppia, Ppic, Ppid, Ppip5k2, Prcd, Prdx1, Prelid3b, Prkci, Prr13, Psat1, Psg28, Psma2,
Psma3, Psma6, Psmb3, Psmc4, Psmd6, Lars1, Ptx3, Pxdc1, Pmp22, Rabggtb, Rabl3, Rack1, Ramp2, Ran, Rars1, Rbbp7, Rbm17, Rcn2, Rnaset2b, Rpl10, Rpl11, Rpl12, Rpl15, Rpl18a, Rpl19,
Rpl21, Rpl23, Rpl23a, Rpl24, Rpl26, Rpl28, Rpl3, Rpl30, Rpl32, Rpl35a, Rpl36, Rpl36al, Rpl36a, Rpl37, Rpl39, Rpl4, Rpl41, Rpl5, Rpl6, Rpl7, Rpl7a, Rpl9, Rplp0, Rplp2, Rps11, Rps12,
Rps15, Rps15a-ps6, Rps16, Rps17, Rps18, Rps2, Rps23, Rps24, Rps25, Rps26, Rps27l, Rps3a1, Rps4x, Rps5, Rps6, Rps7, Rps9, S100a11, S100a6, Samm50, Sap30, Saraf, Scd1, Scpep1, Sdcbp,
Selenof, Serbp1, Serpine2, Sfr1, Mup1, Slc25a5, Slc2a1, Slc30a5, Slc39a6, Slc7a1, Smim15, Snhg6, Snora81, Snord22, Sparc, Sqstm1, Srp14, Ss18l2, Ssr3, Stc2, Steap1, Stt3a, Sub1, Sumo3, Tas2r105,
Tbca, Tcfl5, Tgfbi, Timp1, Timp3, Tmbim1, Tmed2, Tmed9, Tmeff1, Tmem222, Tnc, Tpi1, Tpt1, Tsc22d1, Tspan3, Tuba1a, Tubb2a, Txn1, Ubb, Ube2e1, Uba52, Ugdh, Vasn, Vat1, Vdac2,
Vim, Wsb1, Ybx1, Ybx3, Ywhae, Ywhah, Zcchc7, Zcrb1

Gene set: MIR140 KO mouse GSE27177 sample 1734
Study: GSE27177
